# Consequences Dlx3 Enamel Determined GSE57984 1

Organism: Mus musculus
Source: Enrichr library RNAseq Automatic GEO Signatures Mouse
Set type: genes differentially expressed between conditions of a GEO RNA-seq study

Up-regulated or higher (250):
2610318N02Rik, A630001G21Rik, Abcc3, Acap2, Acot11, Adamts6, Adamtsl5, Adcy7, Aff3, Alk, Angptl7, Ano7, Aox4, Ap1g2, Arhgap33, Arhgdib, Arid3b, Arpp21, Arvcf, Asic2, Asic3, BC035044, BC094916, Bmf, Bst2,
Card11, Castor2, Ccdc121, Ccdc69, Ccdc9b, Ccn4, Ccr7, Ccsap, Cd19, Cd37, Cd48, Cd72, Cd79a, Cdc25b, Cdh22, Cdk6, Cdkn1a, Cecr2, Chad, Chst3, Cntn2, Coro1a, Cpeb2, Cpm, Crhr1,
Crtac1, Csn3, Cspg4, Cux1, Cxcr4, Cxcr5, Cyfip2, D930048N14Rik, Dcx, Hrh2, Dkk1, Dlx4, Dlx5, Dnajc9, Dock11, Dpp4, Drc7, Duox1, Duoxa1, Ear-ps2, Epb41l4b, Evpl, Fam163a, Fchsd2, Fes,
Fkbp5, Fmod, Fpr2, Fstl3, Furin, Gadd45g, Gast, Gm18445, Gm20521, Gm8976, Gmfg, Gramd4, Grk6, Hdac5, Hdac7, Hmga1, Hoxc13, Hpcal4, Hspa12a, Ifi202b, Ifi211, Igfbp6, Ighm, Igll1, Igsf21,
Igsf8, Igsf9, Ikzf1, Il17ra, Il7r, Inf2, Inpp5j, Iqsec1, Irag2, Irf4, Itgb4, Itgb7, Itpr3, Itpripl1, Katnb1, Kcnh2, Kcnmb4, Kcnq5, Khdc1c, Krt17, Krt87, L1cam, Lad1, Ldlrap1, Lfng,
Lgals2, Lgals9, Lgr5, Lgr6, Lilrb4b, Limd2, Lpar3, Lrrk1, Ltb4r1, Ly6e, Map6, Mfge8, Mical1, Mybpc2, Myl4, Mzb1, Nccrp1, Ncf2, Ndrg1, Niban3, Nmnat2, Npbwr1, Npepps, Nrm, Nt5c2,
Nt5dc2, Nyap1, Obscn, Osbpl7, P2rx3, Pacsin1, Pafah1b3, Pak6, Palm, Pax5, Pde2a, Pgm5, Phospho1, Pik3cd, Pitx1, Pld4, Plekho1, Pold1, Polr1a, Pomgnt2, Pou2af1, Ppm1n, Ppp1r18, Prep, Prex1,
Prg2, Prkcb, Prkcd, Prr15l, Ptp4a3, Ptprcap, Rab7b, Rag2, Rasal3, Rcsd1, Rhcg, Rin3, Rnf152, Rsph1, S100a14, S100a6, Sbf1, Sbk1, Sdk2, Septin1, Septin6, Serpina3f, Serpina3k, Serpina3n, Sertad4,
Shank1, Sit1, Slamf6, Slamf7, Slc12a3, Slc12a8, Slc44a2, Slit3, Smad9, Snn, Spata13, Speer1a, Speer2, Spn, Spns2, Sprn, Srsf4, St14, Stat4, Stat5b, Stmn2, Syk, Sytl1, Tab2, Tac2,
Tapbp, Tbc1d10c, Tex21, Tifa, Tmem131l, Tmem151a, Tmem255a, Tmprss3, Tnni1, Topaz1, Trabd2b, Traf4, Tspan7, Ttc7, Ubash3a, Unc5a, Vit, Vnn1, Vpreb1a, Vpreb1b, Vpreb3, Whrn, Wnt10a, Xaf1, Zc3h12d

Down-regulated or lower (250):
Fh1, Slc1a1, Hlf, Slc16a7, Ide, Phldb2, Slc24a4, Plb1, Cfap69, Mgst3, Ccnyl1, Ttc12, Nudt10, Eno1, Smoc2, Chmp5, Sh3gl2, Niban1, Krt71, Bzw2, Rnft1, Zdhhc2, Ca6, Enpp1, Tcn2,
Nrxn1, Uqcrc2, Enoph1, Galm, Rnf128, Rcan2, Csrnp2, Gad1, Gpr176, Ptp4a1, Gm15772, Rras2, Pak3, Mt1, Fam13a, Zbtb10, Idh3a, Yae1d1, Crot, Rnd3, Pi4k2b, G0s2, Lhfpl2, Ptprr, Gpr45,
Lypd8, Eml5, Thrb, Pxdc1, Cox7a1, Ednra, Gal3st1, Gls2, Parvb, Ccdc93, Txndc17, Uap1, Dcbld2, Rell1, Gucy2c, Insc, Fndc5, Taf13, Atp6v1c1, Triml1, Tbc1d30, Fancd2os, Acss2, Ttc9, Gm7666,
Ndufc1, Slc23a2, Fam162a, Slc34a2, Krt27, Gtf2f2, Npr3, Itgb6, Prr36, 4930550C14Rik, Ephx4, Megf9, Hint3, Plbd1, Spag9, Zfp385b, Hcrtr1, Cdk18, Ppp1r14c, Cebpzos, Mrps33, Epb41l5, Actr3-ps, Adgrg2, Chn2,
Krt75, Lrrtm1, Pcolce2, Ppp2r2c, Dclk2, Cystm1, Arrdc3, Eif5a2, Mrpl41, Ca12, Plppr4, Proser2, Aqp11, Gde1, Ptchd4, Slc7a8, Col10a1, Slc6a14, Pdzd11, Gm4875, Mylk3, Polb, Fbxo36, Gfpt1, Chp1,
Gprin3, Atp5pf, Sostdc1, Cpd, Cep126, Akain1, Timm17a, Stox1, Ascl4, Rap2b, Sccpdh, Slc39a6, Gfra3, Pdha1, Zfp719, Cftr, Bcl2l2, Tex11, Mocs2, Tmbim4, Catsperz, Anpep, Cd44, Ehd3, Gm10053, Cycs,
Ppp1cb, Ggt1, Spry4, Rundc3b, Suco, Ak4, Dse, Zmpste24, Cldn12, Abca4, Cib2, Psmc3ip, Atp5mj, Dnajc6, Gapdh, Aktip, Dnai2, Cyb561, Dnase2a, Slc15a1, Tpi1, Sidt1, Sez6l, Ccny, Slc39a2,
Slc25a5, Tnik, Plau, Immp1l, Robo2, Nadk2, Unc79, Gss, Slc26a1, Slc26a7, Stra6l, Dld, Slc18a1, Cck, Emb, Lyrm9, Nans, Coxfa4, Fer, Amtn, Tent5b, Sema5a, Mtx2, Krt25, Bmp4,
Elmod1, Esyt3, Slc9b2, Hpcal1, Eno1b, Slc9d1, Slc7a6, Arhgap6, Kdg4, Map2k6, Stim1, Lrrc75b, Rtcb, 2810025M15Rik, Has3, Stac2, Snhg11, Duoxa2, Tph1, Csrp1, Rps6ka6, Pgk1, Stc1, Cmpk1, Bex2,
Snx30, Oxct1, Tmem132e, Lzts1, Zfp672, Lrrk2, Dpy19l1, Svip, Dlx3, Btbd8, Cxadr, Gpr155, Cdkn2b, Ptprb, Calb1, Adk, Sema3e, Slc7a11, Rbbp8, Pld1, Ugcg, Tdrp, Snrpn, Slc18b1

Study: GSE57984
